Organism: Homo sapiens
Source: ChEA3 benchmark signatures
Content: genes that go up after a single transcription factor is knocked out, knocked down or overexpressed (GEO study)

Genes (348):
ABCC2, ACBD3, ACO1, ADGRG1, ADM, AFF4, AHNAK2, AKAP13, ALAS1, ANKRD1, APH1A, APP, ARF1, ASAH1, ATP13A3, ATP6V0A1, ATP6V0B, ATP6V0C, ATP6V0D1, ATP6V0D2, ATP6V0E1, ATP6V1B2, ATP6V1C1, ATP6V1E1, ATP6V1F,
ATP6V1H, AURKB, AVPI1, BHLHE40, BHLHE41, BLVRB, BOLA2, BRI3, BSG, C1R, CABLES1, CALR, CAMKK1, CANX, CAP1, CAPG, CAST, CCDC43, CD164, CD59, CD63, CD68, CDK4, CDKN1A, CEP72,
CFB, CFL1, CHKA, CHUK, CLCN7, CLMP, CMIP, CORO1C, CPA4, CRY1, CSF1R, CSNK1D, CSTB, CT45A6, CTNNB1, CTNS, CTSA, CTSB, CTSD, CTSL, CTSZ, CYB5R1, CYTOR, DAB2, DAZAP2,
DCPS, DNTTIP2, DUSP1, DVL2, EEF2, EEIG1, EIF3A, EIF3CL, EIF4H, EIF5AL1, ELOC, ENO1, EPG5, EPS15L1, FAM25C, FBXO32, FNBP1L, FNBP4, FNIP2, FOLR1, FOSL2, FTH1, FTL, GADD45A, GAGE1,
GAGE12F, GAGE13, GAGE8, GAPDH, GARS1, GBA1, GDF15, GIPR, GLA, GNG12, GNPDA1, GNS, GOLGA7, GRAMD1B, GRN, GSR, GSTO1, GTF2H1, HES1, HEXA, HEXB, HIF1A, HK2, HKDC1, HMOX1,
HNRNPF, HSPA9, HSPB8, IARS1, ICAM1, IER3, IFI30, IFRD1, IGF2R, IL6R, ILF3, ITGA2, IVNS1ABP, JMJD6, KCNAB2, KCNK1, KIFC3, KLF6, LAMA1, LAMB3, LAMP1, LAPTM4A, LAPTM4B, LGALSL, LPCAT1,
LRRC59, LSS, LY6K, LYPD3, M6PR, MAFG, MAT2A, MCAT, MCCC1, MCOLN1, MFSD1, MMP12, MORF4L2, MPHOSPH10, MT2A, NACA, NAGK, NAPA, NBPF1, NBPF10, NBPF12, NBPF14, NBPF15, NBPF19, NBPF20,
NBPF3, NBPF8, NBPF9, NCF2, NDRG1, NEDD4L, NEU1, NIT1, NOAZFP, NOTCH2, NPC1, NPIPB3, NR1D1, NSMCE2, NUCLEOLIN, NUFIP1, NUP50, OGDH, OPTN, P4HB, PACSIN2, PATL1, PDE2A, PDIA6, PEA15,
PER3, PFDN2, PFKFB3, PGRMC1, PIM1, PITRM1, PLAAT3, PLCXD1, PLD6, PLEKHB2, PLEKHM1, PLEKHM1P1, PLIN2, PMP22, PPIAL4C, PPIF, PPT1, PRDM4, PRKAG2, PRKCD, PSAP, PSEN2, PSG4, PTGES, PTTG1IP,
PXDC1, RAB10, RAB1A, RAB7A, RASGRP3, RGS16, RNF114, RPL13A, RPL18, RPL27, RPL35, RPL38, RPL8, RPLP0, RPN1, RPS14, RPS16, RPS2, RPS28, RPS3, RRAGC, RSL1D1, RYBP, S100A11, SAE1,
SBNO2, SCARB1, SERPINE1, SERTAD2, SFXN3, SLC16A6, SLC19A2, SLC20A1, SLC25A22, SLC26A11, SLC29A1, SLC2A1, SLC2A3, SLC38A1, SLC39A1, SLC43A3, SLC4A2, SLC7A5, SLC7A5P2, SLCO4A1, SLFN5, SMG1, SMG1P1, SMG1P2, SMG1P3,
SMG1P5, SMG1P7, SNAI2, SND1, SNX27, SOD2, SPG21, SPTBN1, SQSTM1, SRRD, ST3GAL1, STOM, STS, SUPV3L1, SUV39H1, SYNJ2, TACC2, TBC1D2, TEAD3, TFEB, TIMP2, TKT, TM4SF1, TM4SF19, TMBIM1,
TMBIM6, TMEFF1, TMEM97, TMSB10, TNFAIP3, TOB1, TOB2, TOM1, TPM3, TPP1, TPRA1, TRIM37, TRIM63, TRIML2, TRPM7, TXN, UAP1L1, UBA52, UBAP2L, UBB, UBC, UBE2Q1, UCA1, UCK1, UGDH,
UPP1, USF2, UVRAG, VASN, VAT1, VEGFA, VPS11, VPS18, VPS26A, VPS26C, VPS35, WASHC2C, WBP2, WDR43, WDR81, WSB2, YBX1, YOD1, YWHAZ, ZCCHC8, ZDHHC3, ZFAND5, ZNF57

Experiment: TFEB OE HUMAN GSE16267 CREEDSID GENE 2976 UP
